Organism: Homo sapiens
Source: Enrichr library LINCS L1000 Chem Pert
Set type: genes differentially expressed after treatment with a drug or compound
Resource: https://clue.io/

Up-regulated or higher (190):
ACKR3, ADD3, ADIRF, AKR1C3, ANXA4, ANXA9, APOD, ARHGEF3, ARL6IP5, ASPN, ASS1, ATF3, ATP1A2, BBS1, BCAM, BCL6, BST2, C14orf132, C1R, C1RL, C1S, C3, CAMLG, CBLB, CCN3,
CCNG2, CD74, CEBPD, CFB, CFD, CLU, COL1A2, COL21A1, CPQ, CRABP2, CRYAB, CTSA, CXCL12, CYFIP2, DCN, DDOST, DDR1, DECR1, DEPTOR, DHRS3, DKK3, EFNA1, EPB41L1, EPHA3, EPHX1,
ESR1, F13A1, FEZ1, FILIP1L, FOLR1, FOXO4, GAS1, GBP2, GJA1, GLUL, GOLGA8A, GOLGA8H, GPC4, GPM6B, GPRC5B, GSDMB, GSN, H1-2, H2AC6, H2BC5, HCFC1R1, HLA-DMA, HLA-DPA1, HLA-DPB1, HLA-DQA1,
HLA-DRA, HLA-DRB1, HLA-E, HMGN3, IFI6, IFITM1, IGFBP5, IRF9, ISYNA1, JUN, JUP, KIZ, KLHL24, LAMB2, LIMK2, LOX, LUM, MAF, MAGED2, MAGI2, MATN2, MEF2C, MEIS1, METRN, MN1,
MTSS1, MUC1, MVP, MXRA5, NCAM1, NDRG1, NEAT1, NR3C1, NRCAM, NUPR1, OBSL1, ORAI3, OSBPL9, OSR2, PAM, PBX1, PDCD4, PDGFC, PDGFD, PDZRN3, PEG10, PIK3C2B, PIK3IP1, PIK3R1, PIR,
PLAAT4, PPIC, PROM1, PRSS23, PRUNE2, PTN, PYCARD, QPRT, RABGAP1L, RARRES1, RARRES2, RBP1, REEP1, RETREG1, RHOBTB1, ROBO1, SAT1, SCGB1D2, SCGB2A1, SCNN1A, SCPEP1, SCRG1, SEMA3B, SERPINA5, SERPINF1,
SFRP4, SH3BGRL, SH3YL1, SLC35E2B, SLC6A8, SNAI2, SOX2, SOX4, SPATA20, SSBP2, SSPN, ST6GALNAC2, STK38, STON1, SULF1, SULT1A1, SULT1A2, SYBU, TAGLN, TFPI, TGFBR3, THBS2, TLE1, TM7SF2, TMEM59,
TMT1A, TNFSF10, TNS3, TOX, TOX3, TPP1, TRIM2, TRIM22, TSPAN31, TTC39A, VAV3, VCAN, VPS13C, VTCN1, YPEL5

Down-regulated or lower (176):
SUV39H1, HSPH1, SLC20A1, LRRC59, ATAD2, CDCA4, IGFBP3, MCM10, PPAT, NEIL3, SFN, NRGN, TCL1A, SRSF7, ENO1, DCBLD2, ITGB5, RFC2, DLK1, SPRY4, TIPIN, BIRC5, UBE2C, RFWD3, POLR3K,
GTSE1, NFE2L3, TSPAN5, SEH1L, TMPO, RRS1, MELK, PAICS, PNP, MKI67, PHLDA2, GPRC5A, KIF23, FEN1, MAD2L1, HSPA8, PHLDA1, PMAIP1, CDK1, CDC25A, STK17A, KRT18, YRDC, DKC1, MTHFD2,
CXCL1, MGLL, HMGA2, LTF, EIF2S1, ANP32E, KIF14, DTL, CST1, CCNA2, PA2G4, S100A9, MYBL2, VRK1, TACC3, MCM4, MICB, BRCA1, MCM2, MAFF, LCP1, EIF4EBP1, UBE2S, KIF11, PLEK2,
NET1, PGC, SLCO4A1, MCM5, SMAGP, FCN1, IL13RA2, NOP16, APOBEC3B, CEP55, MCM7, RAD51, CENPU, EPHA2, TMEM158, RAD51AP1, ZWINT, GINS2, ODC1, IER3, SH2B3, SPRY2, HJURP, DUSP6, MYBL1,
YKT6, HELLS, COL4A2, SLC25A37, KIF18B, MMP1, ACOT7, SHCBP1, EIF4E, SPC25, DUSP4, PCLAF, MICAL2, FOSL1, RRM2, TM4SF1, CKS1B, MCUR1, LMNB2, UPP1, GAL, PBK, MALL, FABP5, CXCL8,
TLR4, CDC45, HBEGF, EXO1, PPIF, DUSP5, ECT2, PFKP, CIT, AURKB, ASF1B, TK1, DKK1, LIG1, POPDC3, UAP1, CEMIP2, POLR1G, STX1A, TRIP13, LIF, CD24, FOXM1, CENPN, NOLC1,
POLE2, TSPAN8, CHAF1A, RFC3, EFHD2, ETV1, PLAUR, CDC6, SLC25A15, AURKA, CDK2, BAG3, ENC1, SLC43A3, NCAPG, ETV4, LMNB1, BOP1, FN1, HES1, RACGAP1, TPX2, TYMS, AMD1, CCND1,
ANXA3

Gene set: LJP005 A375 24H-PLX-4720-0.37
